Organism: Homo sapiens
Source: Enrichr library HDSigDB Human 2021
Set type: gene signatures collected for Huntington's disease research
Resource: https://www.hdinhd.org/

Genes (93):
CDS2, TRIP10, FKBP2, CRYM, RABAC1, SELENOI, ALG14, HFM1, MAT2A, TIMM10, SLC33A1, CNN2, MTRF1, DYNLL2, EEF1AKMT1, BMP2K, AMT, SRM, GAPDH, NMNAT2, PKM, KMO, KDSR, PBDC1, SORD,
TAGLN2, PRMT5, NMNAT1, ENPP4, RPS10, ENPP6, IMPDH1, TEAD3, NCBP1, IDO1, NMNAT3, SPTLC3, FNBP1, PUDP, ENPP5, TKFC, ENPP2, D2HGDH, ERMP1, PRPF6, RRM1, BET1L, CCNB2, TALDO1, ENPP1,
ATOX1, GYS1, KYNU, GFER, SLC2A13, RBMX2, DECR2, SPTLC2, MTRF1L, LYRM4, GAPDHS, SEC11C, IDO2, ERGIC2, MINPP1, EPC1, SLC39A7, ISYNA1, FNBP1L, CDS1, COX6A1, PKLR, POLH, DYNLL1, GYS2,
PIGU, HAAO, CHPT1, IMPDH2, PIGM, CEPT1, POMT2, THUMPD1, SRR, ENPP3, BET1, MAT1A, SLC39A13, COX6A2, SFT2D3, LSM12, CZIB, SEC11A

Set: Genes Down-Regulated In Ume1 Suppressor Deletion In Htt103Q Yeasts Vs Control Htt25Q Strain GSE18644
Study: GSE18644
